# Expression In Drosophila S2 Line Encoding Toxic Repeat-Containing dsRNA GSE42910

Organism: Homo sapiens
Source: Enrichr library HDSigDB Human 2021
Set type: gene signatures collected for Huntington's disease research
Resource: https://www.hdinhd.org/

Genes (286):
AAAS, ABAT, ABCB1, ABCB4, ABCG2, ABLIM2, ABLIM3, ACP7, AGPAT3, AGPAT4, ALKBH1, ANAPC7, APMAP, ARPC1A, ARPC1B, ASNS, ATP9A, ATP9B, AURKC, AWAT2, AZIN1, AZIN2, B3GNT4, CASZ1, CBL,
CCDC13, CCDC40, CCNA1, CCNA2, CDC50A, CHID1, CHTF18, COQ4, COX7A1, COX7A2, COX7A2L, COX7A2P2, CPB1, CPT1A, CPT1B, CPT1C, CRIPT, CROT, CRY2, CTDSP1, CTDSP2, CTDSPL, CTR9, CTRB1, CTRB2,
D2HGDH, DAB2, DAO, DDC, DDO, DGKI, DGKZ, DHRS11, DIPK2A, DNAJC16, DNAL1, DUSP26, DUSP3, ECPAS, EFHD1, EFHD2, EIF3F, ELP2, ERG, EXD1, EXOSC2, FAIM, FAM135A, FAM135B, FBXL4,
FCHSD1, FCHSD2, FRMPD4, FST, FZD1, FZD2, FZD7, GADD45A, GADD45B, GADD45G, GCDH, GEN1, GGACT, GLTP, GPCPD1, GPD1, GPD1L, GRIK1, GRIK2, GSTZ1, GTF2A2, H2AC21, HES1, HES6, HGD,
HPD, HPGD, HSD17B14, HSD17B8, HSDL1, HSPA1A, HSPA1B, IFT54, IFT56, IGSF9, IGSF9B, IMPA2, INSC, INTS12, JAGN1, JUN, JUNB, JUND, KCNJ2, KCNK18, KDSR, LALBA, LDHA, LDHAL6A, LDHAL6B,
LDHB, LDHC, LIG3, LITAF, LYZL1, LYZL2, LYZL4, MAP3K13, MCPH1, MFSD11, MOGAT1, MOGAT2, MORN3, MORN5, MOV10, MPC2, MPV17L2, MSRA, MYO1C, MYO1D, MYO1G, MYO1H, NAXD, NAXE, NCAM1,
NCAM2, NFKB1, NINJ1, NKX2-1, NKX2-4, NOP10, NPHS1, NPHS2, NR4A1, NR4A2, NR4A3, NSMCE1, ODC1, OPA3, OPN4, PARK7, PCK1, PCK2, PDF, PDXP, PGD, PGGHG, PGLYRP1, PGLYRP2, PGLYRP3,
PGLYRP4, PGP, PHACTR2, PHACTR3, PHOSPHO1, PHOSPHO2, PHPT1, PICALM, PIGA, PIGK, PIP5K1A, PIWIL1, PIWIL2, PIWIL4, POC1A, POC1B, PPP3CA, PPP3CB, PPP3CC, PRDX6, PSMC4, RALA, RALB, RAP1GAP2, RASL10A,
RASL10B, RCOR1, RCOR2, RCOR3, REL, RELA, RELB, REM1, RIN2, RNF11, RNF128, RNF130, RNF133, RNF148, RNF149, RNF150, ROBO1, RPS11, RRAD, RSPH1, SARS2, SAXO1, SAXO2, SCAP, SEMA5A,
SEMA5B, SERPINB3, SERPINB4, SERPINI1, SESTD1, SLC12A8, SLC18A1, SLC18A2, SLC24A4, SLC25A25, SLC25A34, SLC26A11, SLC2A1, SLC2A14, SLC2A3, SLC35D1, SLC35D2, SLC3A1, SLC7A4, SNAP91, SPDEF, SREK1, SRSF11, SRSF3, SRSF7,
SULT1E1, SULT4A1, TADA2A, TANGO2, TARDBP, TBCEL, TBXAS1, TDG, TEKT1, TMED4, TMEM231, TRIM67, TRIM9, TRMU, TTC36, TUBB, TUBB2A, TUBB2B, TUBB4B, TXN, UBE2Q1, UBE2Q2, UGP2, UGT1A3, UGT1A4,
UGT1A5, UGT2A3, UQCRH, UQCRHL, UROS, WWOX, XRCC1, YJEFN3, ZDHHC6, ZFAND5, ZNF235

Study: GSE42910
